Organism: Rattus norvegicus
Source: Enrichr library Drug Perturbations from GEO
Set type: genes differentially expressed after treatment with a drug or compound
Resource: http://www.ncbi.nlm.nih.gov/geo/

Up-regulated or higher (432):
H2az1 Elavl2 Tceal9 Rps21 Atp5mc2 Lyz2 Slc25a4 Fat1 Nedd4 Zfand6 Eif1b Laptm4a Ddx39b Ciao2a Igfbp5 Trappc11 Rbm39 Rpl30 Tut4 Net1 Pdia3 Ect2 Ccn2 Mycbp Rps9
Sema6d Parp1 Hnrnpu Dppa3 Mmadhc Lypla1 Rps5 Sparc Nae1 Ccna2 Nucleolin Tmem248 Map3k1 Rpl21 Tmsb4x HBA1 Eif3l Gapdh Cct2 Hif1a Ralbp1 Commd3 S100a6 Tmem230 Pdia4
Rps15a mt-Cytb Dld Arpc3 Rbm26 Msh6 Gstm2 Actb Pfdn5 Rbm3 Arhgap18 Pgpep1 Pdcd4 Scpep1 Hbbl1 Lamp2 Kdm1b Creg1 Spc25 Kpna2 Med7 Pnrc2 Btf3 Plp2 Polr2k
Ctss Matr3 Cyfip1 Uba2 Hsp90aa1 Serbp1 Nono Epcam Eif4g2 Litaf Cenpf Wfdc10a Tle6 Ptp4a2 Cetn2 Ccnh Dhx40 Peli1 Tpt1 Tm9sf2 Ids Hnrnpa0 Eif3f C1qbp Bnc2
Klhl9 Ccnb2 Ctnna1 Sdha Tsc22d2 Wt1 Ccdc47 Itm2b Amotl2 Skp1 Abi3bp Pcbp2 Fyttd1 Snrpf Rpl17 Uba3 Syne2 Itgb1 Srsf5 Hspe1 Cdc42 Ucp2 Rpl23a Usp33 Ssb
Myh10 Exosc8 Oaz1 Eif3i Rps25 Metap2 Eef1a1 Cd24 Uqcrc2 Ddah1 C17h6orf62-ps1 Ubc H3f3b mt-Nd3 Lhx9 Rbis Rpl22l1 Nelfa Ano1 Npm1 Fbxl5 Timp1 Ncoa4 Trib2 Nop53
Prdx1 Rpl3 Ptma Psma1 Tmod3 Kcmf1 Mprip Btg1 Sumo2 Lrrc58 Fcf1 Rnf4 Cic Eef1g Sat1 Mgp Tmsb15b2 Snu13 RGD1311745 Upf3b Rpl14 Hsp90ab1 Cct6a Ddx1 Pum1
Col4a5 Sdc4 Pttg1 Rpl18 Ndc1 Maea Hmgb2 Paip2 Rpl27 Sos2 Hnrnpab Id2 Ezr Atf1 Tex15 Gja1 Isyna1 Fam120a Zbed3 Nsa2 Tbc1d15 Snx2 Rpl10a Csde1 Nckap1
Creld2 Ptges3 Ythdf2 Thoc5 Pabpc4 Ywhag Col1a1 Ppa1 Prdx6 Utp4 Rps2 S100a10 Ooep Rpl8l1 Ywhaq Ddx5 HIAT1 Sorbs2 Sptssa Nek1 Sf3b1 Me1 Eef1e1 Nmd3 Serinc1
Dpysl2 Bcas2 Tbca Plat Anp32b Cep70 Nptn Psma3 Dstn Vcl Hnrnpk Oxr1 Idh3g Cox4i1 Golm2 Esrp1 Mnd1 Ccnd2 Tra2b Myl12b Mrfap1 Zcchc18 Gtf2a2 Mrpl32 Rps15
Anxa2 Rbbp4l1 Dedd Actr2 Strn3 Lgals1 Smap1 Ppp1cc Adgrg1 Cul4a Tex10 Cd81 Ndfip1 N4bp2l2 Rasd1 Dcun1d5 Smoc2 Coxfa4l3 Cst3 Col5a2 Hbb-bt Psap Eif1 Tma7 Id3
Mtrex Csrp2 Prpf8 Lsm1 Vdac3 mt-Nd2 Dek Ankrd10 Actn4 Fth1 Tdrd1 Dab2 Selenop Dnajc9 Ppp1cb Rpl36a Rpl15 Pcmtd2 Dbi Sptan1 Psmb1 Col4a1 Pdap1 Ppl Wtap
Uqcrh Gsta4 Sult1a1 S100a11 Zfr Odc1 Mgst1 Dcn Mims2 Prdx4 Ccdc66 Fcgr2al1 Bgn Krt19 LOC257642 Cd9 Snrpel1 Ola1 G3bp2 Sfr1 Pgrmc1 Ogn Zfp36l1 Usp14 Serinc5
Sgk1 Pja1 Cnbp Xbp1 Cmpk1 Pigx Pgk1 Ube2g1 Ube2d3 Hbb-b1 Vapa Qki Sec61g Tmsb10 Eif3m Tbpl1 Plpp1 Ptn Rab14 Hadhb Ppif Ywhah Cnih4 Ndufb4 Cnot7
Slc38a2 Rab1a Prss35 Sf3b6 Ildr2 Txnip Rnaset2 Ccnb1 Anxa5 Gstp1 Rsrp1 LOC503175 C10h5orf15 Ggact Mrgbp Stambpl1 Aqp9 Hdac2 Cbx3 Pgam1 Lats2 Eif2s2 Calm2 Tusc3 Cacybp
Tspan8 Hsp90b1 Ddb1 Ahnak LOC100363838 Spcs3 Glrx3 Ktn1 Set Vdac2 Snrpg Hmgcs2 Rpl37 Eif2ak4 Lgals3 Ssr3 Ywhab Col3a1 C3 Rab7a C1d Procr Rps26 Aldoa LOC100912093
Nap1l1 Myl12a Tob1 Rps3 Ivns1abp Ywhae Anxa1 Prph Cops4 Ano6 Eef1b2 Mphosph8 Tvp23b Psmf1 Dhx32 Cltc Tmem123 Uchl1 Stc1 Pfdn1 Morf4l2 Iah1 Uba6 Rbbp7 Pdha1
Eny2 Ctsb App Spon1 Ftl1 Mt2 Eif2a

Down-regulated or lower (168):
Rps4x, mt-Co1, Tuba1c, Psma7, Rps29, Rpl41, Ndn, Pcolce, RT1-S3, Ccl7, Atp6v1g1, Rps7, Psma4, Gnas, Mx1, Rpl6, Fau, Them5, Timm13, Ppib, Rps27, Cxcl13, Snrpd2, Psmb8, Wnt4,
Rpl7a, LOC690768, Npy, Ndufa12, Ndufa1, Plac8, Oas1a, B2m, RT1-A3, Pigc, Atp5mg, Rpl32, Trir, Rpl26, Ckb, Ubb, LOC100365106, Prnp, Rps23, Tomm6, Slfn3, Gbp2, Lgals3bp, H19, Psmb2,
Pla2g2a, Grcc10, Spcs1, Plaat3, Slamf9, Cd63, Elob, Rpl18a, Laptm4b, Ifi44, RT1-CE12, Uchl3, Psmb9, Clic1, Sod1, S1pr3, Rps24, Rps2-ps42, Rpl37a-ps12, Gpx8, Ctsl, Mrps21, Atp5mc3, Psmg4, Lgals9,
Ube2l6, LOC100910406, Cks2, Cox5b, Serping1, Mx2, Cpa2, Rpl8, Mcpt1, Txn1, Rps27a, Ldha, Irf7, Rpl22, Psme2, LOC100361467, Itm2c, Cox7a2, Atp5mk, Maged2, Pdgfra, Snrpc, Rsad2, Rps19, Sec61b,
Rps6, Isg15, Apoc1, LOC100360491, Cox6c, Rpl23, Ndufb9, Ndufs6, Psmb3, C4a, Rps3a, Rpl27a, Eef1a1l2, Usp18, Smim30l1, Cxcl10, Tubb2a, Plekhj1, Ubxn1, Rps18, RT1-T24-4, Olfml3, Ifitm3, Serpinh1, Rps12,
Mea1, Pomp, Fabp5, Ndufa6, Ly6e, Penk, Rpl28, mt-Co2, Ccl2, Ccdc124, Rtp4, Ccno, Ndufv2, Mdk, Rps20, Rbp1, Rpl35, Mfap4, Oasl, Cfb, Postn, Rpl31, Ifi27l2a, C1s, Cox7c,
Islr, LOC100910973, RT1-T24-3, Rps8, Atp5f1e, LOC363306, Ifi27, Apoe, Rps11, Coxfa4, Cops9, Emp3, Stat4, Rpl9, Akr1b1, Ifitm2, Hspa8, Uqcrq

Gene set: progesterone 5994 rat GSE8238 sample 3526
Study: GSE8238
